Organism: Homo sapiens
Source: Enrichr library LINCS L1000 Chem Pert
Set type: genes differentially expressed after treatment with a drug or compound
Resource: https://clue.io/

Up-regulated or higher (30):
ABL1, ARHGAP28, ASMTL, BATF, CA12, CACYBP, CBFA2T2, CCT8L2, CCZ1, CDK2, CFAP45, CHRDL1, CIZ1, CLCN7, CLPX, CLTA, CR2, CRISP1, DKK3, DLGAP1, DLGAP4, DSG2, EP400, FRZB, GPR12,
L1CAM, NAXD, NOTCH1, NRTN, RAP2A

Down-regulated or lower (4):
AURKA, DSP, ELK4, IGFBP3

Gene set: CPC018 HT29 6H-maprotiline hydrochloride-10.0
